Gene set: Dabrafenib_HepG2/C3A
Species: Homo sapiens
Database: Harmonizome dataset Tahoe Therapeutics Tahoe 100M Perturbation Atlas
Description: Dabrafenib perturbation in HepG2/C3A cell line (Tahoe Therapeutics)
Set type: drug perturbation
Association: gene-drug perturbation associations by differential expression of gene following drug perturbation
Measurement: gene expression by RNA-seq

Increased expression (100):
IGF2, AKAP12, SERPINA1, TIMP1, IGFBP1, HSP90AB1, SVIL, DSPP, ITGA2, MT2A, SPTBN1, TF, AHSG, APLP2, DCBLD2, FAM107B, PITPNC1, FOXP1, HIVEP2, RPS12, PABPC1, CCL20, DLC1, FAT1, RPS8,
C3, HMGA1, MCL1, HSPD1, RPL19, ACSL5, RPL7, HSP90AA1, MYH9, ITGB1, GRB10, RPL11, RPL37A, PAWR, ACSL3, BCL2L1, CTSB, EEF2, EIF1, ERRFI1, KRT18, SRGAP1, PPP1R15A, TPM4, HNRNPA1,
EXT1, RASGRF2, HSP90B1, RPS17, TMSB10, CRIM1, DSTN, RPS6, CSGALNACT2, KYNU, SLC38A2, MACF1, SEPTIN9, CPE, DUSP6, RPL26, EEF1G, RPS3, RPL5, FN1, NACA, RPL31, KLF6, RAI14, ABTB2,
TPT1, NR3C1, GAREM1, IGF2BP2, MKLN1, TBC1D8, IGFBP3, NSUN6, RPLP0, NHSL1, ACTN4, RPS25, PLEC, AFF1, RACK1, GCLC, ASPH, MBNL2, ITGA6, FERMT1, SERPINE1, ARL5B, RPL3, HSPA1A, PEG3

Decreased expression (100):
APOB, LRMDA, GPC6, FNDC3B, PLCB1, LRRTM4, GBE1, RALGAPA2, ELL2, ACSL4, FBF1, MAML2, ROBO1, NPAS2, RERE, PRELID2, SCD, TMEM123, MBNL3, RBM39, ZBTB20, H1-0, PLOD2, VPS54, MDM2,
TRMT11, AHNAK, MAN1A1, PTPRM, ITPR2, VCL, CHST15, SOX5, MAGI2, PTCHD4, EML4, AUH, P4HA1, TTC28, OSMR, ZMYND8, MALT1, UGP2, ATP10A, UBE2D2, SDC4, ZNF638, ZNF292, HS2ST1, SOS1,
SAMD4A, NCOA7, ARFGEF3, PTPRK, TRIM26, ITGA1, PHF21A, KDM7A, SLC41A2, FOXN3, ROCK2, NFIA, A2M, ARHGAP12, SLC6A14, CDK19, KDM3A, TNFSF14, AFDN, PDGFB, ABCA5, TAS2R14, ARFGEF2, ADGRG6, DST,
RUNX1, MTUS1, MBD5, RIGI, TBL1XR1, SNTB1, WSB1, RBM25, TNS3, TMEM51, RPS27A, MSI2, TBCK, MALRD1, FUS, SELENOP, DSCAM, HELZ, CAMTA1, PTTG1IP, GPAM, VMP1, DOCK4, ZSWIM5, IMMP2L
